Organism: Mus musculus
Source: Enrichr library RNAseq Automatic GEO Signatures Mouse
Set type: genes differentially expressed between conditions of a GEO RNA-seq study

Up-regulated or higher (250):
2510009E07Rik, 4930438A08Rik, 6430548M08Rik, Aatk, Abca1, Abcd2, Abhd15, Ccr9, Acsl1, Acta2, Adap1, Add3, Adgrb1, AI661453, Aldh5a1, Alox5, Alox5ap, Amotl1, Ankrd29, Anxa1, Anxa3, App, Aqp3, Arhgef12, Arhgef9,
Arrdc4, Atp1a3, B4galt2, B4galt6, Bahcc1, Bend6, Bicdl1, Bok, Btk, C1rl, C3, Cacna1a, Cacna1d, Card9, Casp1, Ccm2l, Cd300lf, Cd33, Cd63, Cebpd, Celsr3, Chil3, Chrm3, Cldn1, Clec12a,
Clec4a2, Clec4b2, Clec5a, Col5a1, Cpne2, Crispld2, Csf2ra, Csf2rb, Csf3r, Ctsg, Ctsl, Cybb, Dach1, Dennd5a, Dhrs7, Dip2c, Dmbt1, Dmc1, Dmxl2, Dok3, Dpep2, Dstn, Dtx4, Edar, Eeig2,
Efs, Lbp, Elane, Epn2, F13a1, F5, F7, Fam110c, Fam20c, Fam217b, Fam78b, Fbxl4, Fcer1g, Fcgr2b, Fcgr3, Fes, Fgd5, Fhl2, Filip1l, Flnc, Fmnl2, Fn1, Gas7, Gca, Gnaq,
Gpr137b, Gpx7, Grk3, Gspt2, Hck, Hif3a, Hk3, Cpd, Hoxa9, Hp, Ica1l, Icos, Igf2bp3, Igsf6, Iigp1, Il18rap, Inpp4a, Irs1, Islr, Itgam, Kctd14, Kif26b, Kit, Kpna2rt, Lcn2,
Lgals3, Lmo2, Lmo4, Lsp1, Ltb4r1, Ly6a2, Ly6c2, Ly86, Lyn, Map3k9, Map4k5, Mapk13, Marchf1, Mctp1, Hgf, Mgst1, Mlkl, Mmp25, Mpo, Ms4a3, Msantd3, Mt1, Mt2, Mtus1, Mylip,
Myo1f, Nacc2, Napsa, Ncam1, Ncf1, Ncf2, Nfam1, Nfe2, Nfix, Nme4, Nrg1, Nrg2, Nsg1, Nuak2, Nucb2, Oga, Ogfrl1, Olfm4, Pbx1, Pcdhga7, Pcsk1, Pde11a, Pde1b, Peli2, Phactr2,
Pi16, Pik3ap1, Pik3cb, Pik3r6, Pip5k1b, Pirb, Plcg2, Plekho1, Ppm1e, Ppp1r3f, Pram1, Prelp, Prtn3, Ptch2, Ptgs1, Ptprj, Pygl, Rab11fip2, Rab15, Rab31, Rab32, Rab3d, Rab44, Rap2b, Rgs18,
Rnf130, Rps4l, S100a11, S100a6, Samd9l, Scamp1, Septin10, Serpine2, Sgms2, Shtn1, Siglece, Skap2, Slc22a17, Gda, Slc35b3, Slc49a3, Slc6a7, Slco4c1, Slfn4, Sorl1, Sort1, Spi1, Sqor, St14, Stag3,
Stx1a, Sulf2, Svip, Syce1, Syt14, Tent5a, Tesmin, Tinagl1, Tm7sf3, Tmem8b, Tpd52, Treml6, Tspan15, Tspan9, Ttc39c, Tusc1, Unc93b1, Usp54, Vopp1, Vsir, Wfdc21, Xk, Zc3h6, Zfp518b, Zgrf1

Down-regulated or lower (250):
Renbp, Pcbp1, Ddx3y, Ybx3, Men1, Chordc1, Gm21992, Gadd45gip1, Nr2f6, Igfbpl1, Hspa8, Trbv13-2, Atp9a, Rad23a, Tufm, Trgc1, Aacs, Prmt7, Mpi, Snx25, Ogdh, Gtf2i, Map2k2, Ppa1, P4ha1,
Nr2f2, Map7d1, Naip5, Ighj4, Galnt10, Phf6, Tcof1, Ajm1, Rpl7l1, Abhd14a, Spr, Aplf, Plcb3, Thtpa, Dkc1, Ggt7, Fkbp1a, Macrod1, Eif2b4, Tars1, Nxn, Plekha6, Oprk1, Thoc6, Nt5dc2,
Lars1, Usp10, Tdp1, Tspan31, Timmdc1, Pfkl, Il12rb2, Mns1, Wscd1, St6galnac6, Zfpm1, Anxa5, Pomt2, Trav3d-3, Hr, Mtfp1, Mettl26, Atic, Sipa1l2, Stra6l, Dynll1, Mthfd1, Dok2, Krt78, Ppp1r36dn,
Rangrf, Cdc25b, Top1, Coa3, Slc19a1, Smpd1, Npr1, Gpsm1, Wrnip1, Ephb2, Thop1, Etv3l, Psat1, Trf, Mthfd2, Bax, Oxct1, Bysl, Aimp2, Pcca, Arl3, Rprd1a, Pax7, Ccdc40, Slc39a14,
Srm, Cd247, P2ry10, Pycard, Wdr46, Wdr6, Edf1, Tpi1, Trav3n-3, Rpgr, Cep131, Bora, Ppp1r1b, Pabpc4, Zfhx2, Arl5c, Ezh2, Sgsm3, Caskin2, Pa2g4, Ahsa1, Aldh1b1, Tmem132a, Ighj1, Chd3,
Rap1gds1, Polr1e, Rbm10, Arl10, Pwwp3b, Bop1, Map3k10, Rbm14, Ipo13, Stip1, Ttc27, Endou, Cpsf4l, Glrx3, Scrib, Bmp7, Ptrh1, Tspan6, Gm12481, Ruvbl2, Ubqln4, Ifrd2, Farsb, Prdx3, Ryk,
Snap47, Mvb12a, Pygb, Vegfb, Rpe, Cgas, Mllt1, Slc29a1, Mars1, Nmral1, Cpox, Fkbp4, Ipo4, Septin11, Atf6b, Tcf7, Fam53b, Lipg, Txnl4a, Acot7, Impdh2, Yars1, Aldh18a1, Fbxl19, Ssbp3,
Parpbp, Zmat3, Kctd17, Ncbp2, Sdc1, Ldha, Tubd1, Ofcc1, Fam162a, Bcat1, Alcam, Ets1, Chst11, Atad3a, Gemin5, Sdf2l1, Agpat1, Hdac11, Hadha, Med20, Miga2, Ppm1k, Mrps25, Atp6v0b, Taldo1,
Shmt2, Lrch4, Lrrn3, Ints3, Spef1, Il2ra, Rab6b, Ctif, Tkfc, Lap3, F2, Zfp286, Mogs, Hsph1, Smarcb1, Hspd1, Chchd3, Col1a1, Mapre2, Ppp1r11, Ppp2r5b, Eef1g, Bdh1, Rexo2, Nudt5,
Rasgef1a, Acsl5, Sh3pxd2a, Rsu1, Nid2, Gm6863, Gm10052, Skap1, Taf6, Crhbp, Pdlim4, Rnpep, Serf1, Cnga1, Gm2663, Atp6ap1l, Sars1, Trp53, Praf2, Rnf227, Tfcp2, Shmt1, Dcps, Nab2, Tspan4

Gene set: Isogenic Phf6 Knockout T-All GSE117165 1
Study: GSE117165
